# HTR7

Organism: Homo sapiens
Source: Harmonizome dataset LINCS L1000 CMAP CRISPR Knockout Consensus Signatures
Set type: gene perturbation
Association: gene-gene associations by differential expression of gene A following perturbation of gene B
Measurement: gene expression by L1000 assay

5-hydroxytryptamine (serotonin) receptor 7, adenylate cyclase-coupled. The neurotransmitter, serotonin, is thought to play a role in various cognitive and behavioral functions. The serotonin receptor encoded by this gene belongs to the superfamily of G protein-coupled receptors and the gene is a candidate locus for involvement in autistic disorder and other neuropsychiatric disorders. Three splice variants have been identified which encode proteins that differ in the length of their carboxy terminal ends. [provided by RefSeq, Jul 2008] (NCBI Entrez Gene Database, 3363)

Increased expression (249):
LTF ADO TSPAN8 EFEMP1 TACSTD2 PLCB1 WDR7 FKBP11 CCN3 HERPUD1 PEG10 CAPN3 IRS2 MATN2 CYTH1 GULP1 ASNS SYNE3 TBX3 SFRP4 COQ8A SERPINB2 LEPR KRT15 AKAP12
DNAJA3 DDIT3 EGR2 CSRP2 CSTA ADAM10 SERPINB8 SORL1 COL14A1 WARS1 TNNC1 TPD52L1 NEFH TARP OGN BST2 ELANE NELL2 LYST CKM MAMLD1 LEF1 LUM IFI44L SERTAD2
SPRED2 TMSB15A LGR5 AZU1 KRT14 COCH CADM1 EGR1 LGALS3 SLC7A1 IRF4 AKAP8 GOLGA8A KCNN2 IL1RN CD55 RSRP1 TTN TRIB3 CA3 UCHL1 DMXL1 XIC S100A4 ABCA8
ADGRL2 STIMATE DMD GALNT7 TNNC2 USP18 ODC1 YME1L1 MEIS2 PARP4 NIBAN1 CDKN2A MUC5B KRT13 S100A10 IFI27 NARS2 ZEB2 PRDX2 CRYAB DEPTOR GAB2 CDO1 MT2A ATF4
EIF5 MYL2 MLLT11 MAL SPART AKAP9 PAN2 TKTL1 ELOVL5 CTH NR3C1 MX1 MARS1 SMPX HSPB7 NCAM1 S100P MS4A3 CHAC1 COX7A1 SLN BTG2 VLDLR TENT5A ANXA1
TARS1 CEACAM1 BMP4 RAD23B VAPA PLBD1 RELB ARG2 MMP8 STK38 PPL HDAC4 MAGEA11 CXCL2 NRCAM SMCHD1 MXI1 PARP8 PCSK5 HSP90B1 GPATCH8 ADAM22 CD320 NRBF2 ECM2
EIF2AK3 PBXIP1 SNAPC1 PTN SPEN ZNF227 IRF9 DEPP1 IDI1 GUCY2C LCN2 RLN1 E2F2 SLC25A13 CNOT4 TMEM131L CDK7 GNAS OGT NUDT4 ALDH1A3 MAGEA4 SMYD2 ALG13 APC
MYBPC1 MPHOSPH8 NRN1 KLK2 SNCA PLAAT3 IFRD1 AUH ANK2 CENPE SPTSSA THAP10 FOSL2 PDE4DIP PKIA RALBP1 H2AC6 MTHFD2L NARS1 CMAHP CALCA NES MT1HL1 OPN3 CEACAM8
SVIL RSF1 NQO1 PRAME IQGAP2 AGTPBP1 S100B CTSG ATP1A2 FXYD1 TNFSF4 COG5 JCHAIN RAPGEF4 SYT11 ACP3 CSRP3 PDE10A CTNNAL1 TCF12 IL11RA MSX1 STK38L ATF7IP SAMD9
RHOBTB1 TIPARP TMOD1 KLHL41 CLNS1A ZNF518A CREB3L2 RRS1 MYOZ1 SERPINB1 LTBP2 OXSR1 TGM1 HBP1 AKAP17A CKMT2 BNIP2 PAK1 FMOD AARS1 PIK3CD MICA SERINC5 ACTA1

Decreased expression (249):
MAP7, RNASE1, CXCL14, MMP1, NNMT, C1QB, CLEC2B, C1QA, SLC39A8, AREG, COL6A2, COPS7A, MMP3, PROM1, COL6A3, HSPB1, FXYD2, PLIN2, MS4A4A, TIMM22, NEBL, ATP8B1, EIF5A, LYZ, ZNF91,
CD163, LXN, GPX2, COL1A2, EVI2A, FASN, ACP5, FGFR3, KRAS, CTSK, GUCY1A1, SAT1, ZNF264, PCSK1, SRGN, AQP3, SERPINA1, TFPI, ZNF160, SMARCD2, PRKACB, LOXL2, SRC, IGFBP4, CXCL9,
VSIG4, ZNF652, TPBG, ADAMDEC1, HPGD, SELENOP, PTPRN2, S100A8, LAPTM5, KIF3B, RXYLT1, RRAGA, FCGBP, STC1, RNASE6, CHST1, AK4, VCAM1, TDO2, ADGRG6, MGLL, SPON2, EPCAM, AHR, NME1,
RAB14, MMP12, MMP7, AMH, MMD, GBA3, TNFAIP6, HELLS, SKAP2, PDHX, CHI3L1, EGLN3, TXNDC9, LST1, SLC38A1, COL6A1, NCOA3, SNX10, MBL2, SEMA5A, NPDC1, CD300A, CA12, GSTO1, RPA3,
ALOX5, ABHD2, AASDHPPT, PIP, SAMSN1, PDGFD, IFNGR1, LY6E, DRAM1, COL3A1, CIRBP, S100A9, RNASET2, SOSTDC1, SNAI2, TMEM176B, KRT20, DLG5, ADAM28, SDC4, TBC1D16, MCF2L, BBOX1, PLTP, SCD,
TSPAN4, STXBP2, DAB2, PERP, TGFB1, TFF1, SCNN1A, SLC1A1, HMGCS2, PDZK1, TIMM17B, ABCG1, PTPRD, CXCL6, LMO2, ACAT1, TXNIP, FKBP5, SPARCL1, AGTR1, NDUFA9, HLA-DMB, YTHDF1, ZNF721, TMEM45A,
ETFB, UGT2B15, ENPEP, MS4A6A, RGS10, COL10A1, ECM1, ATP5F1D, GUCY1B1, AKR1C1, POSTN, ADGRF5, SLC3A1, F3, TMEM158, SRD5A1, CNOT7, P4HA1, SFXN3, LAMA5, CD74, EMP3, GUSBP3, BHMT, PCSK1N,
SOWAHC, DUSP1, LEPROT, CD52, HLA-DRA, IGFBP1, PCK1, ARHGDIB, PLEKHA5, MOK, CXCL12, RBM3, PELI1, ELK3, GLIPR1, YWHAE, CDCA4, HAUS2, FPR3, NTRK2, VAMP2, OLFM1, IRX5, CCNF, UNG,
GAS1, TMEM63A, CD36, ATP2B1, GTF2H3, CLEC7A, ISOC2, TSC22D1, ACKR3, TMBIM4, IL20RA, AKR1C3, EVA1B, SDC1, UBE2G2, SLC17A3, PTK7, KCNJ16, RGS1, FGFR2, CEL, CYTIP, PRDX4, CLDN3, ZFP36L1,
IDH2, PDGFA, CTSS, PDGFRA, AMZ2, IKBKE, ZNF611, CD14, TYROBP, EAF2, APOE, NPTX2, NUCKS1, TOB1, AIF1, FTH1, CISH, CAMK2N1, FPR1, ADAP2, SPINT2, ADD3, EIF4E2, IER5

Link: https://ncbi.nlm.nih.gov/gene/3363
